Tt-Seq Captures Activation Ernas GSE85201 1
Homo sapiens, Enrichr library RNAseq Automatic GEO Signatures Human

Study: GSE85201
Set type: genes differentially expressed between conditions of a GEO RNA-seq study

Up-regulated or higher (250):
ABT1P1, LDHBP1, BMP6, CCDC17, FGF13, RP11-737O24.3, RANBP17, RP11-114F3.5, SPAG8, CYCSP52, RPL5P23, RGMA, GREB1L, RP11-157L3.11, RP3-337H4.6, IL15, SLC60A1, RP11-311D14.1, RP11-814E24.3, RP11-109N23.5, LOXL4, RP11-592P9.3, AC004980.10, SEPTIN7P6, PDZD9,
CBX3P5, RPL7P32, DRC8, PYCARD, CNKSR3, HNRNPA1P40, RP11-517A5.6, AC012513.4, IGHVII-20-3, TSSC2, HNRNPA3P11, TMEM163, TMPRSS13, CTD-2339M3.1, NPM1P26, RP11-382A20.1, SEPTIN7P1, KCTD4, ST6GALNAC2, KNOP1P2, PRSS8, RP11-481K16.2, UPF3AP3, NCF2, MTCYBP3,
GPR61, RP3-472M2.2, RP11-1174L13.2, SFT2D3, EFHB, MS4A6A, ATG10, MED17, RPL3L, RPS6P16, IGSF10, ZSCAN5B, EBLN2, RP11-405L18.4, ZNF347, RPL12P1, RP11-307A17.2, RP11-214J9.1, FAM180B, NDUFB1P1, KIR3DX1, PCDHGC3, DNAJB7, ABRA, RP11-30L15.4,
KLRK1, ATG12P2, PLA2G7, PCBP2P1, KASH5, FBXO40, RP11-56B16.1, ZNF229, LLPHP2, COL17A1, SHC4, AC108059.4, NEXN, OLR1, H1-12P, PTPN21, RP1-319M7.2, GRIP2, CHRNB2, KDELR3, TRIM24, RUNDC3B, LRRTM2, RP11-328C8.2, RPS4XP14,
RP11-259F16.3, CCN6, RP11-466F5.3, PRSS23, CLN5, CTB-75G16.1, RPL7P25, PTH2R, RP11-950K24.2, KCNK15, RP11-253M7.3, BEST1, RP11-225N10.3, RPS15AP11, RP5-967N21.7, SLC4A5, LTBR, SUMO2P16, RP11-192M23.1, STMND1, PLIN5, RP11-365O16.5, PCNPP5, RAB26, EPB41L4A,
OGFOD1P1, RP11-157K17.5, C1QL3, EIF4BP5, SINHCAFP1, FOXL2NB, CAPN3, POLHP1, RP11-96L14.7, FBXW4P1, CTSZ, GGCX, RP11-290L1.4, AK3P5, SNX22, RNF207, TPH2, CRIPTOP5, COL8A2, RP11-201O14.1, BTBD18, PP2D1, MANSC1, PDZD2, AC018463.4,
CP, F2, SDR42E1, CXCR6, LINC02898, ACTL10, RP11-172F4.2, KRT8P29, H2BC20P, AC013429.5, RP11-264F23.1, PROCA1, ZNF891, ZNF785, CLMP, CTD-2060C23.1, RP11-3K24.3, CH17-472G23.2, AC011380.8, RPS3P2, MS4A2, METTL21AP1, MMACHC, HNRNPMP1, PDE6A,
MIA, HCG27, MRPL53P1, RP11-402K9.1, CDHR4, RPS6KL1, LAMA5, ZNF283, DNAJC19P5, CD22, KIAA2012, RPS18P9, LEAP2, NBPF10, TMEM116, SUMO4, DNM1P38, RP11-456P18.2, H2BC6, AC002553.4, CBX3P3, KATNBL1P3, FBXL2, RP4-604A21.1, AC138517.6,
HNRNPRP1, TLCD1, HMGN1P10, GAS2L3, UEVLD, RARB, CCDC121, IGSF6, LSMEM2, RP11-365D23.2, RBKS, MYLK3, DDX18P1, NPAP1, CCL5, NEK6, MCC, ITGA11, RP11-479F13.1, NBPF9, CA14, CBX5P1, ARG1, MFSD2B, RP11-551G24.2,
DNALI1, EIF2S2P5, DRAM1, ACOT9, ESRP2, OR7E100P, SMARCE1P1, AC004980.7, DYNLT2, ACSBG1, F2RL3, CSDC2, CDH12, RP11-201O14.2, HNRNPA1P15, MFSD1P1, AP000662.9, CHP2, TRPV3, KARS1P1, NDUFB9P1, RP11-349G13.1, H2BC19P, RP11-639E23.1, VSNL1

Down-regulated or lower (250):
ABCA2, ABCC1, ABLIM1, ACLY, ACO2, ACOT7, ADA, ADAR, AGTPBP1, AIF1L, ALDH18A1, ALDH1A2, ALDOC, ALKBH5, AMOT, ANKRD27, AP2M1, APH1A, APPL1, ARFGAP3, ARHGAP19, ARHGDIA, ARHGDIB, ARHGEF6, ASIC1,
ATP8B3, B4GAT1, BAG6, BCHE, BCKDHA, BEX3, BNIP3L, BRD3, BTN3A1, BTN3A3, C12orf75, CALR, CAPG, CBX5, CCT7, CD3D, CD48, CD5, CD79A, CD99, CDC25B, CDCA7L, CDHR1, CDK2, CELSR2,
CEP55, CERS6, CHI3L2, CKAP5, COMMD3-BMI1, CPSF1, CR2, CRTAP, CTD-2207O23.3, CUEDC2, DERA, DHFRP1, DHPS, DIAPH1, DIAPH2, DNTT, DPYSL2, EDEM1, EFEMP1, EIF4E3, ENO2, EPDR1, ESYT2, EZR, FAM162A,
FIG4, FLII, FYB1, GAPDH, GBE1, GCH1, GLE1, GNAI2, GPD1L, GPI, GPSM1, GSTM1, GTF2IP4, GXYLT2, GYS1, H1-3, H1-4, H4C1, HDLBP, HLA-C, HLTF, HMCES, ICAM3, IDH2, IFI6,
IMPDH2, INCENP, ITM2C, JADE3, KATNB1, LANCL1, LAPTM5, LIPA, LMNB2, LTA4H, MAGEA9B, MAGED2, MAL, MAZ, MED12, MFNG, MGAT5, MLEC, MSN, MTA1, MTA2, MTFP1, MTR, MYBL2, MYH10,
NAPRT, NBDY, NCKAP1L, NDN, NDRG1, NDRG3, NFATC4, NIPSNAP1, NLGN2, NRSN1, NUCB1, NUDT11, NUP210, OGDHL, ORMDL3, OSTF1, P4HA1, PABPN1, PAK2, PDE6D, PDK3, PDZD11, PFKFB4, PFKP, PGAM1,
PGGHG, PGM1, PHC1P1, PIEZO1, PKD1P5, PKM, PLEKHA2, PLP2, PLXNB2, PNPLA6, POC1A, PPEF2, PPP1CA, PRPF6, PRPF8, PSAP, PSMC1P1, PSMD2, PSME1, PTMAP5, PTPN11, PTPRF, PTPRU, PURG, RAB1B,
RAB33A, RAB8B, RAD21, RAP1GAP, RAP2A, RB1, RCOR2, RGPD1, RIMS3, RP11-1415C14.3, RP11-343C2.11, RP11-411B6.6, RP11-611O2.3, RP11-98J23.2, RPS4Y1, RRAGD, RRP1B, RUVBL2, S100A10, SCARB2, SCN3A, SCRN1, SELL, SEPHS1, SEPTIN6,
SEPTIN9, SESN3, SEZ6L2, SGPP1, SH2D1A, SIAE, SLC41A1, SMIM24, SNRNP200, SNRPN, SNX10, SORBS3, SQOR, STK39, STXBP1, TAF6, TBC1D4, TDRKH, THEMIS, THYN1, TMED8, TMEM259, TPI1, TPX2, TRAF7,
TSPAN7, TSR2, TTLL1, TTYH3, TYMS, UBA1, UBE2L6, ULK3, UNG, UQCRC1, USP18, UTRN, VAT1, VPS13A, VPS13C, VPS26B, WDR5, WDR54, XRCC6, YBX2, ZDHHC20, ZER1, ZMYM3, ZNF185, ZNF354B
